Organism: Mus musculus
Source: Enrichr library RNAseq Automatic GEO Signatures Mouse
Set type: genes differentially expressed between conditions of a GEO RNA-seq study

Up-regulated or higher (250):
1110002E22Rik, 5830417I10Rik, Aars1, Abcb1b, Abcf1, Abl2, Acan, Acp5, Adam10, Aen, Afg3l1, Agl, Amdhd2, Ampd2, Ank1, Ankrd1, Ankrd52, Anxa10, Anxa13, Apob, Apoe, Arhgap22, Atp5mc1, Atp5me, Atp5mf,
B4galnt2, B4galt1, B4galt6, Bak1, C4bp, Cant1, Cd63, Cdh17, Cdhr5, Cdk18, Cdkn2a, Cdkn3, Cfi, Cflar, Chchd1, Chn2, Ckap2l, Cldn2, Clec4n, Clptm1l, Comtd1, Cox5b, Csnk2b, Ctsb, Cuedc2,
Cxcl1, Cxcl10, Cxcl11, Cxcl16, Cxcl5, Cxcl9, Dctd, Dctpp1, Def8, Dkk2, Dmbt1, Dnajc13, Dnajc22, Dnph1, E2f3, Ebp, Ecm1, Eif6, Elob, Ephx2, Eps8l3, Erfe, Etv4, Exoc3l4, Fam20c,
Fermt1, Flad1, Fmnl2, Fnip2, Frrs1, Gatm, Gc, Get3, Gfm2, Gins2, Gldc, Glrp1, Gm16253, Gm26992, Gpc1, Gpnmb, Gpr107, Gpr176, Grem1, Gstm5, Gsto1, H1f10, Hax1, Hbegf, Hexb,
Hk2, Hmga2, Hnf4a, Hsd17b14, Htt, Igf2bp1, Igsf8, Ikbke, Il1a, Inhba, Iqgap3, Jak3, Kcnab1, Kcnd1, Kcnn4, Kpnb1, Krt20, Lacc1, Lad1, Lgals2, Lig3, Lsm2, Mab21l3, Maea, Mapkapk3,
Mif, Mlkl, Mllt11, Mmp10, Mmp12, Mmp13, Mmp14, Mrpl13, Mrpl45, Mrpl52, Msln, Msto1, Mvp, Naa10, Naip1, Ncapg2, Ncs1, Ndc1, Ndst3, Ndufa1, Ndufa13, Nf1, Nhlrc3, Nhp2, Nkain1,
Nme1, Nop58, Nrg1, Nsd2, Nsmce2, Nsun2, Ntpcr, Onecut3, Papss2, Pax9, Pdgfc, Pdlim4, Pgam1, Pgam5, Pgk1, Pklr, Pla1a, Plau, Plek2, Pmpca, Pofut1, Polr2f, Ppip5k2, Prelid1, Prl2c2,
Procr, Psma5, Psmb4, Psmb5, Psmb7, Psmc6, Psmd10, Psmd2, Psrc1, Ptges3l, Ptprn, Rab11fip5, Rcan1, Rhbdl2, Rnf128, Rps27l, Rps6ka4, Rptor, Rrbp1, Scamp5, Setdb1, Sgo2a, Spp1, Sh3pxd2b, Slc22a4,
Slc39a1, Slc39a11, Slc39a14, Slc39a6, Slc68a1, Slc9a5, Slco5a1, Socs3, Sox9, Sphk1, Spsb4, Src, Ssbp4, Stac, Steap1, Stk38l, Stra6, Sult1c2, Syt11, Syt8, Tcp11l1, Tfr2, Timm23, Timp1, Tm4sf20,
Tm4sf5, Tmem151a, Tmem184c, Tmem236, Tmem258, Tnip3, Tnnt2, Tnpo2, Tns4, Tpi1, Trip13, Ttyh2, Ugdh, Uggt1, Ugt2b34, Uqcc2, Vash2, Vcam1, Vil1, Vill, Vsig1, Wdr55, Wdr72, Wnt10a, Zdhhc16

Down-regulated or lower (250):
4930523C07Rik, Aard, Abca8a, Abi3bp, Acer2, Ackr2, Ackr5, Acvrl1, Adcy4, Add3, Adgra2, Adgrl4, Akap12, Amd1, Amigo2, Amigo3, Angpt1, Aplnr, Arhgap20, Arhgap29, Arhgef15, Arrdc3, Atp1a2, AU019823, Bag5,
Bcl6b, Bcl7b, Bdkrb1, Bet1l, Bmp6, C1qtnf7, C7, Ca14, Calcrl, Cav1, Ccdc85a, Ccm2l, Cdc42ep3, Cdh4, Cdh5, Cebpd, Chchd7, Ciart, Cldn5, Clec14a, Clec1a, Clec3b, Cnst, Col13a1, Col23a1,
Coq8a, Cped1, Cpt1b, Cxcl12, Cyp1a1, Cyp26b1, Cyp4b1, Cytl1, Cyyr1, Dcn, Ddr2, Dll4, Dpep1, Dpt, Dysf, Ecm2, Egfl7, Egflam, Emcn, Endou, Eng, Epas1, Hlf, Erg, Faim2, Fam124a,
Fam181b, Fat4, Fcrla, Fgd5, Fgfr1, Fhl1, Fibin, Flt1, Flt4, Fmo1, Fmo2, Foxf1, Foxp1, Fzd4, Galnt15, Galnt18, Gata2, Gja4, Gm20518, Gm527, Gnao1, Gng11, Gpihbp1, Grem2, Gria1,
Ngb, Gucy1a1, Gucy1b1, H1f4, Hecw2, Heg1, Heph, Herpud1, Hey1, Hmcn1, Hsd17b8, Hspa2, Icam2, Impdh1, Ing2, Inmt, Ints6l, Irs2, Itga8, Kank3, Kazn, Kcnk3, Kcns3, Kdr, Kif26a,
Klhl28, Klhl5, Lamc3, Ldb2, LHFP, Lims2, Lrat, Lrp4, Lrrc57, Lyve1, Mapt, Mcam, Meis1, Mettl24, Mmrn2, Mtss2, Mustn1, Myct1, Myrip, Naalad2, Ncoa1, Nkd2, Nop53, Nos3, Notch4,
Nox4, Npr3, Nr3c1, Nsg1, Ntn1, Ogn, Pakap, Pcdh12, Pcolce2, Pcsk5, Pde3a, Pdgfra, Pdzd2, Pecam1, Pex11g, Pgm5, Phactr1, Pink1, Pip4p1, Pknox2, Plcb4, Plpp1, Plvap, Ppm1d, Prex2,
Prickle2, Prss23, Ptprb, Tns1, Ramp2, Rbm48, Rhoj, Rnf144a, Rnf146, Robo4, Rtn2, S1pr1, Scn3a, Scn3b, Scn7a, Scube1, Scube2, Sema3g, Septin4, Serping1, Sh3tc2, Shank3, She, Slc16a9, Slc38a5,
Slc43a3, Slc6a2, Slc72a1, Smad6, Smagp, Sncaip, Snrk, Sox11, Sox17, Sox18, Sox7, Sparcl1, Sstr4, Stim1, Svep1, Tbx3, Tbx4, Tek, Tgfbr3, Thbd, Tie1, Timm29, Timp3, Tle1, Tmcc2,
Tmem100, Tmem204, Tmem44, Tmem47, Tmtc1, Tnfrsf19, Tppp, Tril, Trim23, Trp53i11, Tspan18, Txnip, Unc45b, Use1, Usf3, Ushbp1, Wasf3, Wscd1, Xpc, Yeats4, Zfp39, Zfp423, Zfp503, Zfp641

Set: Isolated Stormal Cells Epithelial GSE59831 1
Study: GSE59831
